# mCPP

Organism: Homo sapiens
Source: Enrichr library LINCS L1000 Chem Pert Consensus Sigs
Set type: genes differentially expressed after treatment with a drug or compound
Resource: https://maayanlab.cloud/sigcom-lincs/#/Download

Up-regulated or higher (248):
ABLIM1, ADD3, ADIRF, ADK, AK4, AKR1B10, AKR1C2, AKR1C3, ALDH1A3, ALDH6A1, ALDOC, ANXA1, APOBEC3A, APOBEC3G, AQP3, ARG1, ARHGAP15, ARL3, ARPC5, ATP6V1D, AUTS2, AVPI1, BAMBI, BASP1, BBIP1,
BCHE, BCL2A1, BMP6, BST1, C5AR1, CAST, CCL20, CCL5, CD52, CDC42EP3, CDC42SE1, CDH1, CDKN3, CENPU, CETN2, CFD, CHIC2, CHMP5, CKS2, CLC, CLIC3, COL21A1, COX5B, COX7B, CPA3,
CRIP2, CRYL1, CSGALNACT1, CSTA, CXCL3, CXCL5, CYBB, CYP1B1, DACH1, DDIT4, DEFB1, DKK1, DOCK10, DRC9, DYNLL1, EAPP, EVI2A, F12, FABP7, FAM162A, FCGR3B, FCN1, FGF13, FGF2, FGFR3,
FXYD3, GALNT1, GATA2, GATM, GINS2, GJA1, GLIPR1, GLUD1, GNG11, GPM6A, GPM6B, GPRC5A, GPX2, GSTZ1, HAT1, HERC5, HILPDA, HLA-DRA, HLTF, HMGB2, HNMT, HOPX, HPF1, HPGD, HSPA12A,
ICAM3, ID1, ID3, ID4, IDH2, IFI27, IFI35, IFI44, IFI44L, IFI6, IFIT1, IFIT5, IFT20, IL1RN, IRF1, ISG15, ITGB3BP, JAG1, KAT2B, KDM3A, KLK11, KLRK1, KRT13, KRT5, KRT6A,
KYNU, LAGE3, LCN2, LEPR, LGALS1, LGALS3, LMCD1, LMO4, LST1, LY6D, LYPD3, LYST, MAL, MARCKS, MCTP1, MEA1, METRN, MGAM, MLF1, MRPS16, MS4A3, MSMO1, MXI1, MYB, MYCN,
MYRF, NAP1L3, NCF2, NEBL, NPR3, NR3C1, OAS2, P4HA1, PCDH9, PCOLCE2, PDZD8, PDZK1IP1, PDZRN3, PELI2, PFDN5, PFKL, PFKP, PGAM1, PI3, PLBD1, PLOD2, PLP1, PLPP3, POLR2G, PPOX,
PPP1R3C, PPP3CB, PRPF4, PSIP1, PSMB9, PTGER4, PTGES3, PTTG1, PTX3, QKI, RAB5B, RGS2, RHOB, RNASEH2A, RND1, ROBO1, RPA3, RPP30, S100A2, S100A7, S100A8, S100A9, S100P, SCD, SERPINB2,
SERPINE2, SERPINI1, SFN, SH3BGRL, SLC14A1, SLC1A1, SLC22A4, SMARCA2, SNAP25, SNRPG, SPART, SPP1, SPRR3, SQOR, SRC, SRGN, SSBP2, ST6GALNAC2, STK10, STK26, STN1, TCEAL9, TENT5A, TEX30, TFDP2,
THBS1, TKTL1, TLR4, TMEM14A, TMEM14B, TMEM45A, TNFAIP2, TNFAIP8, TNIP1, TRIM16, TSPAN31, TUBA4A, TUBB2A, TUFT1, TYRP1, UBL5, UBR7, UPP1, WASHC4, WIPF1, ZEB2, ZFP36L1, ZIC1

Down-regulated or lower (247):
A2M, ACAD8, ACADVL, ACIN1, ACTN4, ADCY1, ADCY9, ADGRF5, ADH1B, ADIPOQ, AEBP1, AHCYL2, AMPD3, ANKRD11, ANO1, ARG2, ARHGDIB, ARID1A, ARMCX3, ARMCX6, ASS1, ATP1A1, ATP9A, AVL9, BCL2L2,
BGN, BPIFA1, C1QB, C3, CANT1, CAPN15, CCDC86, CCL19, CCN1, CCN2, CCND1, CD163, CD40, CD55, CDKN2A, CFI, CHI3L1, CHPF2, CIAO3, CLIC5, CNDP2, COL10A1, CP, CTSZ, CXCL14,
CXCL9, DDAH1, DHDDS, DIPK1A, DLC1, DLD, DNAJA3, DNAJB6, DPP4, DYNC1H1, EEF1A2, ELAC2, EPCAM, EXPH5, EXT1, FAM169A, FARP1, FASN, FGFR1, FILIP1L, G0S2, GAB2, GABRP, GAL, GCNT3,
GGA3, GNAS, GPNMB, GRINA, GSPT1, HLA-DOB, HOOK2, HOXC6, HSPA8, HSPA9, IDO1, IGF1, IPO7, IRS1, KAZN, KDELR1, KPNB1, LAMB1, LAP3, LBP, LGALS3BP, LIMS1, LSM5, LTBP2, LY6E,
MACF1, MAP1S, MAP3K7CL, MAP4K3, MAP7D1, MARCKSL1, MAST2, MBOAT7, MCF2L, MET, METTL17, MFAP5, MFGE8, MGAT4B, MGLL, MLF2, MLXIP, MMP9, MRPS2, MSLN, MSX1, MT1E, MT1G, MT1H, MT1HL1,
MT1X, MTUS1, MUC2, MUC5B, MVP, MXRA5, MYH10, MYLK, MYO1D, NCOR2, NES, NFAT5, NFATC3, NFE2L3, NIPSNAP2, NNMT, NOP2, NPDC1, NPY1R, OBSL1, OLFM1, OSBPL10, OSBPL3, OXA1L, OXTR,
PAEP, PCOLCE, PGGHG, PLIN1, PLPP2, PLXNA1, PLXND1, PMM2, PNMA8A, POLR3E, PPFIA1, PPP1R26, PRSS8, PSMB5, PSMD11, PSMD12, PTDSS1, PTN, PTPRE, PUDP, PXDN, RABGGTB, RAPGEF5, REPIN1, RETREG1,
REXO2, RFTN1, RGCC, RGS13, RTN2, RUFY3, RUNX1, SCAF4, SEC14L1, SEL1L3, SELENBP1, SEMA3G, SERPING1, SFRP1, SFTPB, SGK1, SHC1, SIKE1, SLC19A2, SLC20A1, SLC25A6, SLC34A2, SLC35D1, SLC46A3, SLC4A2,
SLC6A14, SLCO4A1, SLIT2, SMC1A, SOAT1, SOCS1, SORBS3, SPATA20, SPG7, SPON2, SPRY4, SQSTM1, ST14, STARD7, STEAP3, STK39, STUB1, SYBU, SYNGR2, TACC2, TAGLN, TBC1D4, TCF4, TENT4A, TFF1,
TGM2, TIMM17A, TIMP1, TIMP3, TMEM176A, TMEM176B, TMEM70, TNFRSF10B, TPP1, TSC2, TSPAN1, TSR3, TUFM, UCP2, USP7, VTCN1, WASL, WFDC2, WIPI1, ZC3HAV1, ZNF512B, ZYX
